Organism: Mus musculus
Source: Enrichr library RNAseq Automatic GEO Signatures Mouse
Set type: genes differentially expressed between conditions of a GEO RNA-seq study

Up-regulated or higher (250):
Zeb2, H2ac10, Osbpl3, P2ry12, Ccna2, Fut8, Gimap7, S100a13, Emp1, Bcl2l1, Rab39b, Top2a, Cx3cr1, S100a4, Itga1, Casp3, Klrc1, Bspry, Klrg1, H2ac13, H2ac12, Capn2, Sytl2, Nfil3, S100a10,
Ttc39b, Endod1, Ccl5, Bmal1, Myadm, Ly6a, H1f5, Pogk, H4c6, Il12rb2, Mapre2, Pik3ap1, Kcnk5, Pfkp, Stx11, Itgax, Rilpl2, Rora, H1f3, Pglyrp1, Mt1, Nccrp1, Rab19, Hip1, Itgam,
Smpdl3b, Wfikkn2, Nkg7, Mdfic, Cd28, Ctsw, Ctla4, Slc2a3, Lrrk1, Ifng, S100a6, Cox17, Aspm, Rab8b, Ahnak, Ccl3, Gm29094, Ret, Atf6, Galnt3, Ifitm1, H3c4, Lamc1, Chst11, Lilrb4a,
Rap1gap2, Gng2, Ctla2a, Icos, Slc66a3, Igf2r, Dgkh, Serpinb9, Crot, Ccl4, Nfkbiz, Batf, Ncald, Slamf1, Plek, Tspan2, Klrk1, Ech1, Xdh, Tigit, Ca5b, Dusp5, Trav14-1, Vmp1, Wdr95,
Nptn, Rbm47, Sh3bgrl, Heatr9, Tnfaip3, Pmaip1, Plscr1, Klrc2, Nbeal2, Lgals3, Adgrg1, Klrd1, Cdc25b, Cd44, HIST1H2AP, Cxcr6, Mapkapk3, Gem, Ly6a2, Unc119b, Gpr171, Fasl, Gnptab, Swap70, Bhlhe40,
Slc25a24, Rgs1, Cxcr3, Prdm1, Popdc2, Chsy1, Prr13, Ryk, Map3k8, Anxa2, Hk2, Ccr2, H3c3, Nabp1, Acot7, H3c8, Ap1s2, Arsb, Esm1, Il2ra, Ybx3, Tgif1, Runx2, Cd48, Ptms,
H2ac15, Itga4, Tbx21, Alcam, Dnajc15, Dennd4a, Atxn1, Stk39, Il18r1, Ptprj, Pdcd1, Il18rap, Lgals1, Casp1, Gzma, Cdkn1a, Snx10, Gpr183, H2bc15, Irak2, Slc4a7, Hopx, Lmnb1, Slamf7, H2bc14,
Lilrb4b, Dapk2, Errfi1, Serpinb6b, Dock5, Ly6c2, Sdcbp2, Fgl2, Irak3, E2f2, Niban1, Arl4d, Gpr55, Tpx2, Bcl2a1b, H2ac8, Nrp1, Cobll1, Adam8, H2ac11, S100a11, Zyx, Id2, Anxa1, Ptpn13,
Tnfrsf8, Gm6637, Acsbg1, Ccdc50, Itgb1, Gbp3, Stard10, Med12l, Itgal, Nr4a2, Havcr2, Ern1, Ptpn3, Gzmk, Ccr5, Dusp1, Scpep1, Rap2a, Abracl, Rnf216, Ctla2b, Ctsd, Mki67, Ddx28, H4c12,
Coxfa4l3, Klrb1c, Bak1, Gna15, Zdhhc2, Plk3, Nsmaf, Arhgap26, Tnfrsf1b, H2-Q10, Crtam, H2bc8, H2bc3, Sema7a, Ttc39c, Phf11b, Hip1r, Gzmb, Lancl3, Gas7, 1500009L16Rik, Gsap, Prkx, Myo1f, Il2rb

Down-regulated or lower (250):
Rcc2 Il6ra Cad Utp20 Prss53 Dag1 Bach2 Usp28 Nedd4l Rnf122 Fam241a Gprc5b Sell Spsb1 Znrf1 Crtc3 Galnt6 Lef1 H2-Ob Slc16a5 Ccnd2 Arhgap5 Ctss Slc43a2 Zfp354c
Rreb1 Arhgef11 Epb41l2 Zcwpw1 Rab3ip Atn1 Gabrb1 Basp1 Lrp6 Igf1r Matk Map7 Gpatch4 Atxn2 Sh3pxd2a Igfbp4 Mfhas1 Slc25a23 Hsdl1 St6gal1 Acvr1b Lrrc8b Kat6b Syde1 Adgrb2
Mettl9 N4bp2 Sptbn1 Tet1 Utp14b Zc3h6 Arrb1 Qser1 Jade2 Mical3 Rasa2 Mdc1 Pou2f1 Ccr7 Ssh2 Mdn1 Lbh Bambi-ps1 Rere Bcl9 Patz1 Slc6a19 Zbtb18 Tpcn1 Mturn
Ralgps2 Rps6ka2 Mybbp1a Fmnl3 Ampd3 Sh3bp5 Zfp281 Evi5l Sele Il4ra Cnr2 Nsg2 Wnt5b Bend5 Tmem108 Tlr7 Ptch1 Rps17 Ttc27 Trib2 Xpc Znrf3 Pacsin1 Scml4 Lclat1
Dzip1 Zdhhc14 Rai1 Kcnn4 Slc14a1 Dapk1 Cd2ap Pdk1 Cux1 Sema4b Dntt Setd1b Pprc1 Maml3 Mgrn1 Ifngr2 Dop1a Dapl1 Eng Gid4 Aff3 Pakap Wdr89 Mthfd1 Amigo2
Prr12 Ighd Foxo1 Eef2k Ttc28 Actn1 Izumo1r Gart Gpr146 Gm1043 Tspan13 Peli1 Hmgn1 Tcf7 Selenop Lrrc1 App Trio Spred1 Adgrg5 Foxk1 Gria3 Lrig1 Arhgap35 Abca1
Afap1 Tmeff1 Ext1 Foxo3 Exosc6 Cxxc5 Plekho1 Slfn5 Slc12a7 Hook1 Lypd6b Sox4 Rgcc Cnksr3 Kif1b Cdk19 Chd6 Ldlrap1 Tgfbr3 Prmt3 Als2cl Atp1b1 Pdlim4 Ets2 Tet3
Ncor2 Evl Plekhg2 Patj Slc44a1 Dph5 Ttc3 Rnf130 Plekha1 Smad1 Vipr1 Lcor Nckap5l Zfp217 Zbtb4 Foxp1 Mtss1 Pard6g Treml2 Neurl1a Slc49a4 Tasor2 Mgat5 Pik3ip1 Fam78a
Irs2 Cic Ephx1 Itgae Syde2 Klf7 Cbl Timp2 Insr Inpp4b Lrrc75b Ptpn14 Stx2 Ramp1 Rgs10 She Bcl9l Slc28a2b Spred2 Vwa3b Cnn3 Acsl3 Bbs9 Gm18407 Rcsd1
Bcor Tfdp2 Sfmbt2 Zfp652 Akap11 Zfp318 Il6st Calcrl Ppargc1b Nfix Tdrp Hdac4 Zbtb20 Rapgef4 Dusp10 Rab6b Afdn St8sia1 Cyth3 Tspan32 Elk4 Rflnb Chst15 Sorcs2 Rapgef6

Gene set: Inhibitory Sustains Precursor Resistant GSE160758 2
Study: GSE160758
